Set: CRCGN012_HEPG2_24H:K18
Species: Homo sapiens
Database: Harmonizome dataset Carcinogenome Chemical Perturbation Carcinogenicity Signatures
Description: a-1,2,3,4,5,6-hexachlorocyclohexane 1.26 um perturbation at 24 h in HEPG2 (Carcinogenome)
Set type: small molecule perturbation
Association: gene-small molecule perturbation associations by differential expression of gene following small molecule perturbation
Measurement: gene expression by L1000 assay

Increased expression (14):
TIAM1, NUDT9, INPP4B, GSTZ1, RELB, CARMIL1, GPER1, NOSIP, KIF14, IKBKE, CYB561, GPATCH8, LSR, CCNH

Decreased expression (14):
- CCNB2 (cyclin B2)
- GDF15 (growth differentiation factor 15)
- CCDC86 (coiled-coil domain containing 86)
- OXA1L (OXA1L mitochondrial inner membrane insertase)
- EGF (epidermal growth factor)
- PLK1 (polo like kinase 1)
- ST6GALNAC2 (ST6 N-acetylgalactosaminide alpha-2,6-sialyltransferase 2)
- PCNA (proliferating cell nuclear antigen)
- CPSF4 (cleavage and polyadenylation specific factor 4)
- MVP (major vault protein)
- TM9SF3 (transmembrane 9 superfamily member 3)
- CASP7 (caspase 7)
- DNAJB6 (DnaJ heat shock protein family (Hsp40) member B6)
- NHERF1 (NHERF family PDZ scaffold protein 1)
